# BE-49-AQ65_0.01uM

Organism: Homo sapiens
Source: Harmonizome dataset NIBR DRUG-seq U2OS MoA Box Gene Expression Profiles
Set type: drug perturbation
Association: gene-drug perturbation associations by differential expression of gene following drug perturbation
Measurement: gene expression by RNA-seq

Dose=0.01uM, Cgp-37849, NMDA Antagonists;Glutamate Ionotropic Antagonists targeting GRIN1, GRIN2A, GRIN2B, GRIN2C, GRIN2D (Novartis, 5950212)

Increased expression (15):
- RPL32 (ribosomal protein L32)
- MYL6 (myosin light chain 6)
- SERP1 (stress associated endoplasmic reticulum protein 1)
- RPL11 (ribosomal protein L11)
- RPLP2 (ribosomal protein lateral stalk subunit P2)
- NTMT1 (N-terminal Xaa-Pro-Lys N-methyltransferase 1)
- RPL31 (ribosomal protein L31)
- BSG (basigin (Ok blood group))
- RPS15A (ribosomal protein S15a)
- RANBP1 (RAN binding protein 1)
- KRT18 (keratin 18)
- UBE2C (ubiquitin conjugating enzyme E2 C)
- COX7C (cytochrome c oxidase subunit 7C)
- THOC6 (THO complex subunit 6)
- LGALS1 (galectin 1)

Decreased expression (1):
GORASP2

Link: https://pubchem.ncbi.nlm.nih.gov/compound/5950212
